# CRCGN017_MCF10A.TP53.M_24H:K16

Organism: Homo sapiens
Source: Harmonizome dataset Carcinogenome Chemical Perturbation Carcinogenicity Signatures
Set type: small molecule perturbation
Association: gene-small molecule perturbation associations by differential expression of gene following small molecule perturbation
Measurement: gene expression by L1000 assay

2-aminoanthracene 101.3 um perturbation at 24 h in MCF10A.TP53.M (Carcinogenome)

Increased expression (10):
CCL2 AXIN1 AGL SPAG4 CNRIP1 TLR4 ID2 MAST2 SLC29A2 TIMM17B

Decreased expression (13):
UFM1, DIPK1A, PPP2R5E, RPIA, FOS, HAT1, TIPARP, DHRS7, PUF60, TRAPPC3, MAFK, CD320, TUBA4A
